Organism: Homo sapiens
Source: Harmonizome dataset LINCS L1000 CMAP CRISPR Knockout Consensus Signatures
Set type: gene perturbation
Association: gene-gene associations by differential expression of gene A following perturbation of gene B
Measurement: gene expression by L1000 assay

Increased expression (250):
IGFBP2, BMP4, FGFR3, RGCC, LCN2, RNASE1, KLK10, NTRK2, AREG, CHST15, VNN1, CD9, KLK6, AOC1, PDGFRA, CRABP2, ID1, ADD3, MDK, PDE2A, RPS6KA2, EIF1AY, RAB25, MYB, ID3,
PODXL, THBS1, MMP10, KRT19, ALCAM, EVI2A, NMU, DDAH2, EREG, KLK8, SPINT2, IDH2, SMARCD2, ENC1, DLK1, EMX2, F2RL1, ELF3, BGN, VWF, ACKR3, GPM6A, ARG1, KRT5, DOK5,
MMRN1, TMEM14A, ZNF423, DACH1, S100A2, MUC16, SCGB2A1, EFNB2, CHEK2, BAMBI, LOXL1, RPS5, ALDOB, PITX3, EDN1, AUTS2, AK4, S100P, DCXR, VPS72, CHEK1, SST, CAMK2N1, AQP3, SELENBP1,
PLPP3, SDC1, CLDN10, CDH11, COMP, MAP2K6, CDKN1B, PHLDA1, RPS4Y1, TMEM204, ELN, S100A9, CEMIP, ZW10, PDP1, HTRA1, GUCY1A1, KLK11, BCL11A, ACTA2, TYRP1, PCOLCE2, FERMT1, AQP1, IL17RB,
TACSTD2, TCF21, AURKB, ICA1, MECOM, IQCE, FRMD4B, GCA, CALB1, MLF1, SNCA, IL10RB, MFAP2, ADH5, BBOX1, RAB11FIP1, CTDSPL, ZNF652, ATXN1, SERPINB5, TNNT1, KCTD12, SOSTDC1, IFT27, ENPP4,
CFAP298, AMH, DLGAP5, CLIC5, FGFBP1, KDELR3, SELE, FGFR4, HIP1, LGALS4, EFHD1, COMMD8, GAS6, KLF10, ANO1, PPP2R5C, MNAT1, TOX, FABP1, FST, BMX, RFC2, IL15, CRIP1, ATP11B,
DEFA5, APLP1, SPC25, NR2F1, CSRP2, FZD10, NAT1, KDM5D, TMEM176A, SELENOP, ZNF395, NEBL, AKR7A2, CXCL14, DAB2, METRN, ZNF264, ITGA8, DAXX, ANXA6, ASRGL1, RAPGEF5, LAGE3, PAH, H1-0,
PTPRO, FOXG1, PAPSS1, SLC2A10, IRF6, F2R, ALDH1A2, FAM171A1, FCGBP, EIF5A, MYRF, MAL, SLC2A4RG, CD93, PEX2, DCUN1D4, TMEM47, SLC39A4, PEA15, CPOX, CRELD2, IFITM2, CRABP1, RTN3, TRIM29,
MMP19, ALDH6A1, TPBG, LYRM1, BIK, KRT20, GPR183, IL20RA, DCAF10, RAD51, DIPK1A, PLPBP, MYO1D, SMAD6, GPSM2, GPR137B, ID4, GALNT6, THYN1, DPYSL2, OLFM4, CISH, LAPTM5, HBB, CETN2,
RNF43, CCDC85B, BNIP3L, LTBP1, RBX1, CALML4, CCN2, TNFRSF1B, DUSP7, AP2A2, ICAM2, LYPLA1, PCSK1N, DHRS3, PRR5L, IFITM3, STAT3, DNASE1L3, MRPS16, DSG3, SKP1, COL8A1, GRAMD2B, CX3CL1, ADORA2B

Decreased expression (250):
DNAJA3, MBOAT7, TENT5A, CXCL13, SFRP1, HERPUD1, IRS2, NPY1R, CCL19, CXCL9, BEX1, LUM, IFI44L, TNC, HSPB8, VLDLR, HSPA1A, APOD, COL15A1, DUSP5, CTSL, ITGA7, ABCA8, C3, PLOD2,
TGFBI, SERPINA3, RSRP1, LXN, TRIM22, ELOVL5, CXCL10, ANKRD10, LGALS3BP, NPEPL1, PGGHG, POSTN, SCD5, FKBP11, LDOC1, MMP1, PTGER3, GNG11, HMGCS1, LMO3, CKS2, RET, FN1, EMP3, SV2B,
NEAT1, GNAS, FGF13, GOLGA8A, MFSD1, HSPA6, FNDC3B, CALCA, TAP1, KRT7, SLC19A2, NOTCH2NLA, PCNA, TSPYL2, TSPAN13, CITED1, CDKN1A, EDRF1, REEP1, TIMP1, TGFBR3, TFPI2, FAM13A, PYGL, NEFH,
IGSF1, LONP2, NUDT9, VGF, FLRT3, XAF1, C1S, SLC35D1, CTSC, CD55, MAGEA12, SLC39A14, MLLT11, LY6E, RUFY3, ACSL1, S100B, MAGEA1, FBXW12, MCM2, PCDH9, AUH, CSAD, CD320, TUBB6,
THBS4, GNA11, TIMM13, S100A10, TMX4, PCSK2, TNFAIP6, CHPT1, TNFRSF10B, SAMD4A, TRIM9, SMPDL3A, CHI3L2, CHGB, SLC26A2, SLC20A1, SPP1, OPHN1, PNN, CMAHP, RPL10, RSAD2, RGS1, DCHS1, RPS27L,
MIR22HG, SKIC2, BST2, PLAAT4, ZBTB20, GRB14, MAMLD1, GTF2H2B, VAMP1, PKD1P1, GZMK, PILRB, EPS8, RABGGTB, MX1, ELOVL2, TIMM17B, CXCL11, PNISR, DCT, ZNF160, PTP4A1, FGL2, NPTX1, FHL2,
SPTSSA, CD37, SLC35G2, TIMP4, CD70, GZMA, ISG15, RIN2, MIA, PRP4K, SECISBP2, RSRC2, SSBP2, CHRDL1, PALMD, PRNP, LTF, PTPRM, DCLK1, KANK1, AKR1B1, MITF, RELB, TAOK3, DYNLL1,
SPIB, ITPR3, SCAF4, FRS2, PPT2, CROCCP2, SLC5A6, EPB41L3, RGS16, HNRNPA1, STAT6, SETD6, PLAAT3, LGALS13, TBX3, STAT1, HLA-C, TENM1, CCL8, CALCB, LRP8, OPN3, MKNK2, ERBB3, MARCHF3,
MAGEA3, KPNB1, CTPS1, XIC, DNAJB2, CDH18, KCNK3, EGR1, DDX21, SUGP2, NKTR, SLC6A15, SLC25A36, BAZ2B, BCHE, GULP1, GPNMB, NR4A2, ST3GAL6, TNFRSF12A, RUFY2, HK2, PLXNC1, TCIM, KCTD3,
MPZ, STUB1, GLYR1, ADIPOQ, TMEM158, PAM16, CITED2, IFIT3, AOC3, NVL, STK26, MAGEA4, ATP1B3, AACS, HNRNPH1, IL6, CCNG2, CEBPB, LGR4, HLA-DMB, H2BC12, NGFR, CCNL2, SSX1, LRP4

Gene list: ASGR2
asialoglycoprotein receptor 2. This gene encodes a subunit of the asialoglycoprotein receptor. This receptor is a transmembrane protein that plays a critical role in serum glycoprotein homeostasis by mediating the endocytosis and lysosomal degradation of glycoproteins with exposed terminal galactose or N-acetylgalactosamine residues. The asialoglycoprotein receptor may facilitate hepatic infection by multiple viruses including hepatitis B, and is also a target for liver-specific drug delivery. The asialoglycoprotein receptor is a hetero-oligomeric protein composed of major and minor subunits, which are encoded by different genes. The protein encoded by this gene is the less abundant minor subunit. Alternatively spliced transcript variants encoding multiple isoforms have been observed for this gene. [provided by RefSeq, Jan 2011] (NCBI Entrez Gene Database, 433)
Link: https://ncbi.nlm.nih.gov/gene/433
